Organism: Homo sapiens
Source: Harmonizome dataset Tahoe Therapeutics Tahoe 100M Perturbation Atlas
Set type: drug perturbation
Association: gene-drug perturbation associations by differential expression of gene following drug perturbation
Measurement: gene expression by RNA-seq

Increased expression (100):
- RPS6 (ribosomal protein S6)
- PABPC1 (poly(A) binding protein cytoplasmic 1)
- RTN4 (reticulon 4)
- GAPDH (glyceraldehyde-3-phosphate dehydrogenase)
- SHC1 (SHC adaptor protein 1)
- TXNRD1 (thioredoxin reductase 1)
- PDGFC (platelet derived growth factor C)
- MINDY2 (MINDY lysine 48 deubiquitinase 2)
- MDM2 (MDM2 proto-oncogene)
- PFN1 (profilin 1)
- TXNIP (thioredoxin interacting protein)
- RBM25 (RNA binding motif protein 25)
- PCBP2 (poly(rC) binding protein 2)
- EEF1A1 (eukaryotic translation elongation factor 1 alpha 1)
- CCNL1 (cyclin L1)
- PKM (pyruvate kinase M1/2)
- GOLGA4 (golgin A4)
- PPP3CA (protein phosphatase 3 catalytic subunit alpha)
- ZNF292 (zinc finger protein 292)
- CITED2 (Cbp/p300 interacting transactivator with ED-rich tail 2)
- EEF1G (eukaryotic translation elongation factor 1 gamma)
- PPP1R15A (protein phosphatase 1 regulatory subunit 15A)
- RPS2 (ribosomal protein S2)
- HMGA1 (high mobility group AT-hook 1)
- BRD2 (bromodomain containing 2)
- ERO1A (endoplasmic reticulum oxidoreductase 1 alpha)
- POLR2A (RNA polymerase II subunit A)
- VMP1 (vacuole membrane protein 1)
- MT2A (metallothionein 2A)
- CSF1 (colony stimulating factor 1)
- PRRC2C (proline rich coiled-coil 2C)
- CRY1 (cryptochrome circadian regulator 1)
- RPL3 (ribosomal protein L3)
- IGF2 (insulin like growth factor 2)
- HSPA9 (heat shock protein family A (Hsp70) member 9)
- WDR43 (WD repeat domain 43)
- CNOT6L (CCR4-NOT transcription complex subunit 6 like)
- HSP90AB1 (heat shock protein 90 alpha family class B member 1)
- RIOK3 (RIO kinase 3)
- ADAM9 (ADAM metallopeptidase domain 9)
- NAMPT (nicotinamide phosphoribosyltransferase)
- DRAM1 (DNA damage regulated autophagy modulator 1)
- ASCC3 (activating signal cointegrator 1 complex subunit 3)
- PNN (pinin, desmosome associated protein)
- LUC7L3 (LUC7 like 3 pre-mRNA splicing factor)
- POTEF (POTE ankyrin domain family member F)
- MATR3 (matrin 3)
- BCLAF1 (BCL2 associated transcription factor 1)
- PPM1D (protein phosphatase, Mg2+/Mn2+ dependent 1D)
- CHD1 (chromodomain helicase DNA binding protein 1)
- LATS2 (large tumor suppressor kinase 2)
- YBX1 (Y-box binding protein 1)
- RBPJ (recombination signal binding protein for immunoglobulin kappa J region)
- NUP58 (nucleoporin 58)
- DSTN (destrin, actin depolymerizing factor)
- SMC3 (structural maintenance of chromosomes 3)
- YBX3 (Y-box binding protein 3)
- ITGB1 (integrin subunit beta 1)
- OSBPL9 (oxysterol binding protein like 9)
- SF1 (splicing factor 1)
- REV3L (REV3 like, DNA directed polymerase zeta catalytic subunit)
- SRRM1 (serine and arginine repetitive matrix 1)
- UBE3A (ubiquitin protein ligase E3A)
- TAX1BP1 (Tax1 binding protein 1)
- PPP2R2A (protein phosphatase 2 regulatory subunit Balpha)
- CD55 (CD55 molecule (Cromer blood group))
- MTHFD1L (methylenetetrahydrofolate dehydrogenase (NADP+ dependent) 1 like)
- ZFAND3 (zinc finger AN1-type containing 3)
- JMJD1C (jumonji domain containing 1C)
- KDM2A (lysine demethylase 2A)
- PHLDA1 (pleckstrin homology like domain family A member 1)
- GCLM (glutamate-cysteine ligase modifier subunit)
- ALDH3A2 (aldehyde dehydrogenase 3 family member A2)
- HNRNPA1 (heterogeneous nuclear ribonucleoprotein A1)
- PLK2 (polo like kinase 2)
- FAT1 (FAT atypical cadherin 1)
- ARL4C (ARF like GTPase 4C)
- GLS2 (glutaminase 2)
- KPNA4 (karyopherin subunit alpha 4)
- RPS17 (ribosomal protein S17)
- EEF2 (eukaryotic translation elongation factor 2)
- PPME1 (protein phosphatase methylesterase 1)
- KTN1 (kinectin 1)
- RPLP2 (ribosomal protein lateral stalk subunit P2)
- DHFR (dihydrofolate reductase)
- TPM3 (tropomyosin 3)
- RPL21 (ribosomal protein L21)
- BSDC1 (BSD domain containing 1)
- BNIP3 (BCL2 interacting protein 3)
- PPDPF (pancreatic progenitor cell differentiation and proliferation factor)
- BAZ2A (bromodomain adjacent to zinc finger domain 2A)
- ZFP36L1 (ZFP36 like 1 zinc finger CCCH-type)
- TAC4 (tachykinin precursor 4)
- BMPR2 (bone morphogenetic protein receptor type 2)
- FTL (ferritin light chain)
- FAM168B (family with sequence similarity 168 member B)
- ZFR (zinc finger RNA binding protein)
- FN1 (fibronectin 1)
- BRD4 (bromodomain containing 4)
- EIF4G1 (eukaryotic translation initiation factor 4 gamma 1)

Decreased expression (100):
RBMS3, PDE4B, PDE4D, CPED1, VCL, AHNAK, BMP10, EGFR, FOXP1, B3GALT1, NPAS2, IMMP2L, PRELID2, AGAP1, INPP4B, NFIA, SCD, ENOX1, NFE2L2, CAMKMT, EFNA5, HSP90B1, SMYD3, TMSB4X, ALDH1A2,
LPP, CACNB4, HSPA5, LDHA, TJP1, NBEA, NAV2, ZMYND8, ZEB1, INTS6, GLI3, ECT2, DENND1A, DLG1, SOX6, HDAC9, TAS2R14, TM4SF1, TNFRSF11B, ANXA1, MKI67, GBE1, TPT1, SSBP2, GLI2,
MYO5C, IFI16, RFC3, TEAD1, TTC28, CCND1, CD47, PGK1, PDE10A, RPL31, MICAL2, CYB5B, TRERF1, SLC1A3, HNRNPA2B1, PDE7B, MBNL1, CUX1, SLC5A3, SPATS2L, CAMK1D, SDK1, LCORL, FHIT, GPATCH8,
HIVEP2, DPYD, ASPH, PRUNE2, TBC1D22A, CAMTA1, NEBL, NCEH1, CALM2, ARHGEF10, PTPRG, SERPINB6, NT5C2, SPTAN1, CENPF, ZCCHC7, BCOR, RERE, FAF1, PRG2, TMEM65, ENOSF1, HJURP, GNB1, PLCE1

Set: Idarubicin (hydrochloride)_SNU-1
Idarubicin (hydrochloride) perturbation in SNU-1 cell line (Tahoe Therapeutics)
